Organism: Homo sapiens
Source: Harmonizome dataset LINCS L1000 CMAP CRISPR Knockout Consensus Signatures
Set type: gene perturbation
Association: gene-gene associations by differential expression of gene A following perturbation of gene B
Measurement: gene expression by L1000 assay

Increased expression (250):
NFATC3, PROM1, SRPX, LTF, TM9SF3, SFRP1, CXCL5, GABRP, SLC1A1, CXCL8, AKAP12, CXCL1, KRT19, JMJD6, C7, AZGP1, CXCL12, ANXA1, PEG3, ARID4A, TPBG, PHLDA1, LCN2, TCN1, ADGRL2,
IFI27, SYNM, GLOD4, CXCL6, CRYAB, SERPINA5, NIBAN1, NT5E, EGR3, CCL4, FMO2, CLEC11A, GATA6, GRB14, CCL20, IGFBP2, CHRDL1, NELL1, G0S2, CFI, RGS4, TMPRSS4, NCAM1, SCGB2A1, AOX1,
GOLT1B, TSPYL5, ESR1, CCN2, MGP, THBS4, FLNA, WWTR1, DDX11, ALOX5AP, PTPRN2, SERPINB2, CDC20, MICB, OGN, KRT15, LGALS1, STEAP1, CAPN6, ALDH1A3, ABCA8, KCTD12, KLK11, DEFB1, CCNA2,
MT1X, TCF21, DPT, BCHE, PNMA8A, PTGER4, TEX10, ASRGL1, ITGA4, RARRES1, S100P, MYBL1, PTGER2, TRPS1, FLRT3, MT1HL1, CD59, DRC9, ALDH1A1, CCL5, MUC16, HSPA8, IGF1, NCALD, VTCN1,
MMP7, HTR2B, HLA-DQA1, SCGB1D2, TFPT, PPP1R9A, PDZK1, GREB1, DKK1, MT1F, CLIC4, KRT23, MEIS2, TMX4, SRPX2, ALCAM, MAGEA12, TFPI2, HBEGF, MT1E, CSRP3, CDH2, SERPINA3, MT1H, KIF5C,
ABCB1, FMOD, SCGB2A2, WLS, CYRIA, CNN1, CXCL3, DHRS2, CTSC, SMURF2, AOC1, GRAMD1C, MLPH, DPYSL2, GAD1, HS3ST1, NKG7, ANO1, IL1A, PCDH9, GLIPR1, TACSTD2, CYP1B1, PDGFC, OLFML3,
HSPA6, VLDLR, CYBA, CEP57, GATM, FAM107A, PCSK1N, TFF1, MAL, MT1G, FHL1, CXCL2, DNAJB1, GNLY, GLDC, SOBP, TGFBR3, PDZRN3, ASNS, FCGR2B, EEF1D, IL33, RASGRP1, CACNA1D, NFASC,
SMS, GFPT2, WT1, XIC, CEP55, PDGFRA, PAPPA, CRABP1, APMAP, ARL3, MYBPC1, PCGF2, ADAMTS5, KLK10, PLCB1, KLRK1, ODC1, MUC5B, PLAAT1, SOAT1, KLRC3, SLC43A3, SLC2A3, IQGAP2, CRYBG3,
IL17RB, MCL1, DES, IARS1, BCL2A1, SLC12A2, GLB1L2, NR2F2, AGR2, LMCD1, PDLIM5, IFNG, MUC5AC, EGR1, ELAPOR1, MAMLD1, TMEM176B, POLR2I, AZIN1, MAOB, ANXA3, OLR1, MRPS16, SGCE, S100A11,
TFF3, GPM6B, AREG, BAG2, MXRA7, ANK2, ERCC1, MMP16, PNKP, TCEAL2, CST3, RAMP1, SLC39A8, ITGB3, LIF, RLN1, ANXA9, COL14A1, PGAM1, PLSCR1, ST8SIA1, MSL1, SCG5, SNHG32, LCK

Decreased expression (250):
DNAJA3, MAP7, SIRT3, CASP10, KRT17, DNMT3A, AKR1C3, FN1, CXCL9, ADM, ID1, JCHAIN, CXCL14, CHKB, TIMP3, GAL, FAM13A, TNFSF10, CXCL13, CA12, USP7, CPA3, CXCL10, PTK2, FGFR3,
PHACTR2, MID1, RXRA, HEY1, MICAL2, GJA1, LXN, FASN, NVL, LMO3, ANO10, CLCN3, CHST2, SERPINI1, BTBD3, DEPP1, RETREG1, CGA, TMEM158, GPA33, SLC6A8, AKR1C1, CA2, AQP3, ATP9A,
DCLK1, SEMA6A, AIM2, CEACAM5, LOX, ACKR3, PLPP1, IDO1, SOCS1, LAPTM4B, MTCL1, GBP1, FOXF2, ZNF43, LIMCH1, TGFBI, ALDH3A2, UGT2B17, ZNF91, SNHG14, CXCL11, LOXL2, CDK2AP1, CD36, OLFML2A,
MARCKSL1, MLLT3, NNMT, RPS4Y1, SLCO4A1, ANOS1, SOWAHC, MALL, MGRN1, PCK1, AGT, LITAF, IDH1, HK2, BCL11A, LUM, GNAS, FLT1, CTNND1, CD55, NAP1L4, PPARG, SLC26A3, KCNS3, ETS2,
ADAMDEC1, EPHB6, AKR1C2, MAST4, S100A2, LGALS2, EXT1, GNA11, MMP11, LRP4, RPS6KA5, GIMAP6, PIM1, BEX3, TCF4, PXDN, TMT1A, CEACAM6, LRRC15, LRP8, CPB1, ENPP1, GOLIM4, RSAD2, ABCC1,
MTARC1, MXI1, KIF20A, COL5A1, BASP1, TMEM140, SPINK2, SEMA3F, GMPR, MSRB1, ATP7A, CPE, NOTCH1, FST, PCMTD2, DENND5A, FZD5, TALDO1, CTSK, ADARB1, PLXNC1, ANGPTL2, ASS1, DUOX2, PAM16,
RHOH, EPPK1, SV2B, IMPA2, NTS, S100A8, INHBB, ECI1, GNG11, PIK3C2A, CD40, MET, CYB5A, SIK1, GDF3, PGGHG, ARHGAP17, MARCKS, COL11A1, TRAPPC3, SH3BP4, PIM2, TCTA, GPX2, HILPDA,
SELENOP, MRTFB, PTP4A3, BFAR, COXFA4L2, PMP22, GM2A, PBXIP1, CBX1, SERPINB5, PAEP, CXADR, PLVAP, NQO2, CLCA4, PMEL, CCNG2, ROGDI, PCLAF, DOCK9, FCMR, LARS2, RGCC, HINT1, MEST,
SCGN, TSKU, NSFL1C, MZB1, LYPD3, SREBF1, TDP2, PAX6, TPSAB1, NOX1, SPRR1B, UNKL, CEACAM7, CDH17, DAPK1, RGS5, ZNF586, SLC25A6, TNFRSF17, ZG16, ACOT13, CHMP7, NME3, CITED1, MGST2,
AUH, HRAS, NRIP1, DEAF1, PRKAR2B, NOTCH3, ITGA6, ZNF512B, GUSBP3, NETO2, SLC2A1, OPN3, SLC37A4, CRIP1, TRIM16, RREB1, PGRMC2, SEPTIN10, SPEN, PAPOLG, SNRNP25, SNAI2, SNX11, SPRR1A, NLRP2

Set: WRAP53
WD repeat containing, antisense to TP53. This gene encodes an essential component of the telomerase holoenzyme complex, a ribonucleoprotein complex required for telomere synthesis. This protein is enriched in Cajal bodies, nuclear sites of RNP processing that are important for telomerase function. It interacts with dyskerin, TERT and TERC, other components of active telomerase, and with small Cajal body RNAs (scaRNAs), which are involved in modifying splicing RNAs. This mRNA also functions as a p53 antisense transcript, that regulates endogenous p53 mRNA levels and further induction of p53 protein by targeting the 5' untranslated region of p53 mRNA. Alternatively spliced transcript variants which differ only in the 5' UTR have been found for this gene. [provided by RefSeq, Mar 2011] (NCBI Entrez Gene Database, 55135)
Link: https://ncbi.nlm.nih.gov/gene/55135
